LJP006 MCF7 3H-celastrol-3.33
Homo sapiens, Enrichr library LINCS L1000 Chem Pert

Set type: genes differentially expressed after treatment with a drug or compound
Resource: https://clue.io/

Up-regulated or higher (48):
- HMOX1 (heme oxygenase 1)
- KRT17 (keratin 17)
- CASP10 (caspase 10)
- SIK1 (salt inducible kinase 1)
- DUSP5 (dual specificity phosphatase 5)
- CCN1 (cellular communication network factor 1)
- RARRES1 (retinoic acid receptor responder 1)
- SRGN (serglycin)
- BHLHE40 (basic helix-loop-helix family member e40)
- DNAJB1 (DnaJ heat shock protein family (Hsp40) member B1)
- NFIL3 (nuclear factor, interleukin 3 regulated)
- FOS (Fos proto-oncogene, AP-1 transcription factor subunit)
- ATF3 (activating transcription factor 3)
- PMAIP1 (phorbol-12-myristate-13-acetate-induced protein 1)
- DDIT4 (DNA damage inducible transcript 4)
- EGR1 (early growth response 1)
- MAFF (MAF bZIP transcription factor F)
- HES1 (hes family bHLH transcription factor 1)
- ALDH1A1 (aldehyde dehydrogenase 1 family member A1)
- KLF2 (KLF transcription factor 2)
- GADD45B (growth arrest and DNA damage inducible beta)
- ZFP36 (ZFP36 zinc finger CCCH-type)
- GDF15 (growth differentiation factor 15)
- RGS4 (regulator of G protein signaling 4)
- PPP1R15A (protein phosphatase 1 regulatory subunit 15A)
- FOLR1 (folate receptor alpha)
- MLLT11 (MLLT11 transcription factor 7 cofactor)
- SYT1 (synaptotagmin 1)
- CCN2 (cellular communication network factor 2)
- JMJD6 (jumonji domain containing 6, arginine demethylase and lysine hydroxylase)
- RND3 (Rho family GTPase 3)
- PCK1 (phosphoenolpyruvate carboxykinase 1)
- L1CAM (L1 cell adhesion molecule)
- HSPA1A (heat shock protein family A (Hsp70) member 1A)
- SLC2A3 (solute carrier family 2 member 3)
- FOSL1 (FOS like 1, AP-1 transcription factor subunit)
- SFRP1 (secreted frizzled related protein 1)
- ADM (adrenomedullin)
- IER2 (immediate early response 2)
- H2BC8 (H2B clustered histone 8)
- DDIT3 (DNA damage inducible transcript 3)
- LYPD1 (LY6/PLAUR domain containing 1)
- NR4A1 (nuclear receptor subfamily 4 group A member 1)
- FOSB (FosB proto-oncogene, AP-1 transcription factor subunit)
- HSPA6 (heat shock protein family A (Hsp70) member 6)
- JUNB (JunB proto-oncogene, AP-1 transcription factor subunit)
- HBEGF (heparin binding EGF like growth factor)
- HSPH1 (heat shock protein family H (Hsp110) member 1)

Down-regulated or lower (39):
- ACSL5 (acyl-CoA synthetase long chain family member 5)
- ARMCX2 (armadillo repeat containing X-linked 2)
- ASPN (asporin)
- BLNK (B cell linker)
- CA2 (carbonic anhydrase 2)
- CD9 (CD9 molecule)
- CKB (creatine kinase B)
- CLU (clusterin)
- COL15A1 (collagen type XV alpha 1 chain)
- CPE (carboxypeptidase E)
- CST3 (cystatin C)
- CXCL14 (C-X-C motif chemokine ligand 14)
- DEPTOR (DEP domain containing MTOR interacting protein)
- EXPH5 (exophilin 5)
- F13A1 (coagulation factor XIII A chain)
- FGF9 (fibroblast growth factor 9)
- GSTM3 (glutathione S-transferase mu 3)
- HPGD (15-hydroxyprostaglandin dehydrogenase)
- IGFBP2 (insulin like growth factor binding protein 2)
- MAOB (monoamine oxidase B)
- MLPH (melanophilin)
- MMP1 (matrix metallopeptidase 1)
- NFKBIA (NFKB inhibitor alpha)
- POSTN (periostin)
- RAB25 (RAB25, member RAS oncogene family)
- RAB40B (RAB40B, member RAS oncogene family)
- SCGB1D2 (secretoglobin family 1D member 2)
- SCGB2A1 (secretoglobin family 2A member 1)
- SERPINA1 (serpin family A member 1)
- SESN1 (sestrin 1)
- SH3BP4 (SH3 domain binding protein 4)
- SIRT3 (sirtuin 3)
- TIMP1 (TIMP metallopeptidase inhibitor 1)
- TMEM45A (transmembrane protein 45A)
- TNC (tenascin C)
- TPSAB1 (tryptase alpha/beta 1)
- TPSB2 (tryptase beta 2)
- TRPS1 (transcriptional repressor GATA binding 1)
- ZDHHC6 (zDHHC palmitoyltransferase 6)
